# Hydrogel Decellularized Enables Endoderm GSE135108 1

Organism: Homo sapiens
Source: Enrichr library RNAseq Automatic GEO Signatures Human
Set type: genes differentially expressed between conditions of a GEO RNA-seq study

Up-regulated or higher (250):
CD164, ATAD1, SQLE, RNF114, TNIK, SLC35A3, TFF2, DIAPH2, ANXA2, PDXK, TMEM70, EMP1, SEMA3B, GOLGA4, TGOLN2, NDRG1, GCOM1, FAM13A, TMPRSS4, EPCAM, PHF3, BIRC3, TXNIP, TMF1, TCF7L2,
ALDOC, FOXO3, TFF1, TIMP2, STK39, HSP90B1, RIOK3, SLC5A2, EZR, WSB2, CALB1, NUCB2, ATF3, MINDY2, ENO2, LAMB3, GAPDH, ACBD3, MICA, TKT, CDH17, SLC1A5, NFATC4, SEC24A, ANO6,
GALNT3, TGM2, SDCBP2, ANKRD37, CDK16, SCARB2, UFM1, RPL9P8, PPP2R2A, PLS1, CALU, ZC3H6, ZBED6, TM4SF20, LEMD1, AHNAK, KLF7, TCEA3, GAN, MSMO1, ARL6IP5, ARLN, CCNI, KCMF1, CD46,
AHNAK2, SAR1A, PAG1, BHLHE41, RBPJ, USP53, GADD45A, SLC7A11, IL10RB, S100A10, EIF2A, PLEKHA1, TMEM120A, SRRM1, S100A6, GFPT1, SNAPC3, TMEM92, PTK6, SFTPB, TMC5, YARS1, CAST, CD55, PNISR,
DUOX2, MYO18A, AP3S1, NEU1, BNIP2, APOL6, PGM3, SPAG9, SETD5, STK17B, INSIG1, LMO7, PJA2, WIPF3, ALDH1L2, RXRA, ERO1A, COL17A1, SLC25A23, IGFBP4, FLNB, RNMT, MBNL2, CDHR2, CA12,
IER3IP1, ZBTB43, CAMK2D, SCD, IER3, PTPRR, TAF9B, GARS1, VEGFA, EIF4B, FAM114A1, ST3GAL1, MXI1, RASA4, EIF2S2, BAZ2A, PFKFB2, SWAP70, LGALS3, CEACAM6, MSL1, SLC6A8, PGK1, SERPINA1, LGALS4,
JOSD1, WDR45B, PLEKHH3, EPRS1, TSPAN3, CALML4, HSD17B12, RNF141, SDR39U1, CREG2, SLC6A20, CDKN1A, B2M, S100A14, LINC02210, OGA, UGCG, RNASE4, OPTN, PCK1, PPARA, ASPH, PTPRF, QSOX1, POFUT4,
SLC39A4, SAV1, EIF1, CIB1, LPCAT4, SLC31A1, TMEM33, PRXL2A, BRWD3, AARS1, GOLGA2, NRP2, KLF6, CHD2, ZC3H11A, ZBTB7A, UBA6, CEP57, RPS8, PRKAB2, LDHA, MAP3K2, HLA-V, ARFGAP3, AC090094.1,
SLC25A36, ECM1, RPS27A, GBP2, CSNK2A1, RASSF6, UBC, BAIAP2L1, CAMK2N1, TCN1, ADGRE2, SERPINB1, MEF2C, QPRT, ATF4, CLMN, ADIRF, TOR1AIP2, EGLN3, VDAC2, CYB5R3, PPP1R15B, P4HA1, SLC39A7, PLOD2,
STC2, TLCD2, RAB3B, CARS1, RGS11, LDLR, FHL2, S100P, BHLHE40, PPP1R3B, LMAN1, SULF2, CEACAM5, RPL39L, TMEM45B, SARS1, CEACAM1, HILPDA, DUSP6, SLC51A, DSG2, MXD1, SNRNP48, LIFR, TMEM120B

Down-regulated or lower (250):
STAG3L2 TRIM44 SEMA6A E2F3 SH3BP5 DHX9 NSD1 DNMT3A MAGOHB PPP3CA OLFM4 NASP SLCO3A1 SLC12A2 CLDN2 IGF2R ITFG2 THAP3 TIMELESS HNRNPM ENAH PRKAR2A ALDH5A1 TBC1D16 CAD
MUCL3 RFX5 POP1 EIF4G1 LSG1 BCL11B RSU1 EIF5AL1 CALD1 RBM15B UTP14A PROM1 GTF2IP4 CHGA CIRBP TIMM13 PBRM1 BCLAF1 MAP4K4 MICU2 TIMCC SRSF3 QDPR SOX4 HMGB3
CIMIP2A AGO1 TRPS1 MYO1B ATXN7L3B PRSS2 CYFIP2 ELK3 CHRM3 SMARCB1 SEPHS2 ZNF689 LAMP1 ZBED1 CDK6 HACD3 HNRNPH1 SMOC2 PSMD2 NFATC3 DYNLL1 PHACTR2 YWHAB PON2 SRPRB
CCND1 NME1 PPP1R9A ADRA2A MYB GPRC5B CCAR1 ASCL2 SMARCC1 HNRNPD ITPR2 HNRNPA2B1 RPAP3 EML5 ARMC9 PHF20L1 CDKN1C DNAJC10 MAP7D2 PBX1 ZNF3 ETS2 KIDINS220 STMN1 RBM8A
IVD CCDC198 MACROH2A2 CLSPN GTF2IP1 CCR6 RP5-1187M17.10 MTG1 PIK3R3 SP5 POLR2L CDK5RAP2 JUN PLEKHA6 ARHGEF37 PGM2L1 CABLES1 MECOM EFR3A UBTF ODC1 NEFL RANBP1 TSLIG3B TUBA1C
PEBP1 SNRNP25 CELSR2 AP5Z1 HERC2 COX20 WASHC2A ZDHHC14 STAG3L5P HNRNPU KDM4A GSTA1 CNP ADI1 MIMS2 CEP162 FAM111A GLUL FABP5 ABCF1 MTCH2 FOXQ1 TPM1 DKC1 FZD3
UBD ELAPOR1 NETO2 HMGB1 NCBP1 CASP6 BAG1 AKAP12 BLOC1S2 AXIN2 CCNB1 SHH MID1 SFPQ MXD4 MPHOSPH6 SRSF8 NINL DHX29 NIBAN1 FMNL2 RETREG1 DBN1 POLA1 POLD3
ZNF618 TRIM24 GPR161 SRSF6 EPHB2 MCM7 PHF14 ARPC4 ACCS PHLDA1 DDX5 MEX3A ENOSF1 SPRN ZNF428 AC023283.1 PARP1 ZNF33B TIMM8B HNRNPAB ZFHX3 IL1RN PRKDC ACADM GPATCH4
KCNE3 DDX52 TSN EMC10 ATF5 PDCL3 BRD8 TIA1 SYTL2 SMARCA5 AMD1 CARD6 SH3BGRL FUS DPYSL3 CHLSN SHTN1 CD2BP2 SPINK4 ALDOB SMARCE1 SMC1A PDGFA TMX4 CXCL5
TMEM98 SQSTM1 PDCD11 EXOC6 AGFG2 L3MBTL3 CEP78 NEB AMACR IFT54 FILIP1L SESN3 GOLGA8B WDR77 GFM1 ZNF503 STRIP1 KIF1C MYO5C NOP56 XRN2 GALNT7 SLC38A11 DHFR CNTNAP2

Study: GSE135108
